Gene set: ketotifen-1583
Species: Homo sapiens
Database: Harmonizome dataset CMAP Signatures of Differentially Expressed Genes for Small Molecules
Set type: small molecule perturbation
Association: gene-small molecule associations by differential expression of gene following small molecule perturbation
Measurement: gene expression by microarray

Increased expression (98):
- ELOA (elongin A)
- CCDC88A (coiled-coil and HOOK domain protein 88A)
- CTRC (chymotrypsin C)
- MFNG (MFNG O-fucosylpeptide 3-beta-N-acetylglucosaminyltransferase)
- AAAS (aladin WD repeat nucleoporin)
- ISYNA1 (inositol-3-phosphate synthase 1)
- SUCLG2 (succinate-CoA ligase GDP-forming subunit beta)
- BATF (basic leucine zipper ATF-like transcription factor)
- MTCL2 (microtubule crosslinking factor 2)
- TAF12 (TATA-box binding protein associated factor 12)
- AXIN1 (axin 1)
- CD101 (CD101 molecule)
- ABHD3 (abhydrolase domain containing 3, phospholipase)
- SSH3 (slingshot protein phosphatase 3)
- BBC3 (BCL2 binding component 3)
- LUZP1 (leucine zipper protein 1)
- RANBP3 (RAN binding protein 3)
- MAML3 (mastermind like transcriptional coactivator 3)
- ELK1 (ETS transcription factor ELK1)
- ETV1 (ETS variant transcription factor 1)
- MPHOSPH9 (M-phase phosphoprotein 9)
- CROT (carnitine O-octanoyltransferase)
- FHL3 (four and a half LIM domains 3)
- LPL (lipoprotein lipase)
- NOD1 (nucleotide binding oligomerization domain containing 1)
- SPTB (spectrin beta, erythrocytic)
- CCPG1 (cell cycle progression 1)
- CASP3 (caspase 3)
- PPRC1 (PPARG related coactivator 1)
- ZNF408 (zinc finger protein 408)
- IFI6 (interferon alpha inducible protein 6)
- SRSF1 (serine and arginine rich splicing factor 1)
- IFITM1 (interferon induced transmembrane protein 1)
- EPOR (erythropoietin receptor)
- DGAT1 (diacylglycerol O-acyltransferase 1)
- PCSK7 (proprotein convertase subtilisin/kexin type 7)
- TRIM33 (tripartite motif containing 33)
- NCAPH2 (non-SMC condensin II complex subunit H2)
- IGSF6 (immunoglobulin superfamily member 6)
- VCX2 (variable charge X-linked 2)
- TMEM70 (transmembrane protein 70)
- AHCYL2 (adenosylhomocysteinase like 2)
- IL1RAP (interleukin 1 receptor accessory protein)
- MCC (MCC regulator of Wnt signaling pathway)
- WBP4 (WW domain binding protein 4)
- MS4A6A (membrane spanning 4-domains A6A)
- MRM1 (mitochondrial rRNA methyltransferase 1)
- MXD4 (MAX dimerization protein 4)
- DNAAF2 (dynein axonemal assembly factor 2)
- N4BP2L1 (NEDD4 binding protein 2 like 1)
- PRPF6 (pre-mRNA processing factor 6)
- NRGN (neurogranin)
- NCR2 (natural cytotoxicity triggering receptor 2)
- NTRK3 (neurotrophic receptor tyrosine kinase 3)
- PAFAH1B1 (platelet activating factor acetylhydrolase 1b regulatory subunit 1)
- MED12 (mediator complex subunit 12)
- RIN3 (Ras and Rab interactor 3)
- DUS2 (dihydrouridine synthase 2)
- ATG10 (autophagy related 10)
- RPS11 (ribosomal protein S11)
- HNRNPU (heterogeneous nuclear ribonucleoprotein U)
- ARRB2 (arrestin beta 2)
- ADGRA2 (adhesion G protein-coupled receptor A2)
- ZIM2 (zinc finger imprinted 2)
- SLC7A8 (solute carrier family 7 member 8)
- GIMAP5 (GTPase, IMAP family member 5)
- CNTFR (ciliary neurotrophic factor receptor)
- MAP2K7 (mitogen-activated protein kinase kinase 7)
- EIF2AK3 (eukaryotic translation initiation factor 2 alpha kinase 3)
- TMEM63A (transmembrane protein 63A)
- ATXN7L3B (ataxin 7 like 3B)
- RCE1 (Ras converting CAAX endopeptidase 1)
- MST1 (macrophage stimulating 1)
- BSCL2 (BSCL2 lipid droplet biogenesis associated, seipin)
- EFR3B (EFR3 homolog B)
- CCR1 (C-C motif chemokine receptor 1)
- SH3BP2 (SH3 domain binding protein 2)
- RALGAPA1 (Ral GTPase activating protein catalytic subunit alpha 1)
- SCARB2 (scavenger receptor class B member 2)
- GFOD2 (Gfo/Idh/MocA-like oxidoreductase domain containing 2)
- PKNOX2 (PBX/knotted 1 homeobox 2)
- WNT10B (Wnt family member 10B)
- RRP9 (ribosomal RNA processing 9, U3 small nucleolar RNA binding protein)
- AIRIM (AFG2 interacting ribosome maturation factor)
- RABL6 (RAB, member RAS oncogene family like 6)
- RASL11B (RAS like family 11 member B)
- PARP16 (poly(ADP-ribose) polymerase family member 16)
- AGRN (agrin)
- SMPD2 (sphingomyelin phosphodiesterase 2)
- CTNS (cystinosin, lysosomal cystine transporter)
- FNTB (farnesyltransferase, CAAX box, subunit beta)
- SPN (sialophorin)
- SEMA6A (semaphorin 6A)
- NCOA3 (nuclear receptor coactivator 3)
- TRPM3 (transient receptor potential cation channel subfamily M member 3)
- PTGIR (prostaglandin I2 receptor)
- TSSC4 (tumor suppressing subtransferable candidate 4)
- USF2 (upstream transcription factor 2, c-fos interacting)

Decreased expression (99):
- DIXDC1 (DIX domain containing 1)
- TIMM9 (translocase of inner mitochondrial membrane 9)
- NVL (nuclear VCP like)
- HS1BP3 (HCLS1 binding protein 3)
- PRKCD (protein kinase C delta)
- PAQR3 (progestin and adipoQ receptor family member 3)
- NAT9 (N-acetyltransferase 9)
- NEIL3 (nei like DNA glycosylase 3)
- MOSPD3 (motile sperm domain containing 3)
- ZNF804A (zinc finger protein 804A)
- KDM3A (lysine demethylase 3A)
- GBA1LP (glucosylceramidase beta 1 like, pseudogene)
- AP3M2 (adaptor related protein complex 3 subunit mu 2)
- ABCA11P (ATP binding cassette subfamily A member 11, pseudogene)
- DNA2 (DNA replication helicase/nuclease 2)
- HEATR3 (HEAT repeat containing 3)
- WDR19 (WD repeat domain 19)
- NDST2 (N-deacetylase and N-sulfotransferase 2)
- EMD (emerin)
- HACD2 (3-hydroxyacyl-CoA dehydratase 2)
- SLPI (secretory leukocyte peptidase inhibitor)
- MCAT (malonyl-CoA-acyl carrier protein transacylase)
- LIN37 (lin-37 DREAM MuvB core complex component)
- C1orf54 (chromosome 1 open reading frame 54)
- RLIG1 (RNA 5'-phosphate and 3'-OH ligase 1)
- ZNRD2 (zinc ribbon domain containing 2)
- ASB8 (ankyrin repeat and SOCS box containing 8)
- DNAJA2 (DnaJ heat shock protein family (Hsp40) member A2)
- BRCA1 (BRCA1 DNA repair associated)
- SLC16A7 (solute carrier family 16 member 7)
- DNAJC3 (DnaJ heat shock protein family (Hsp40) member C3)
- NXF3 (nuclear RNA export factor 3)
- TMEM50B (transmembrane protein 50B)
- MEST (mesoderm specific transcript)
- ATAD2B (ATPase family AAA domain containing 2B)
- PRPF3 (pre-mRNA processing factor 3)
- DROSHA (drosha ribonuclease III)
- IL4R (interleukin 4 receptor)
- RIDA (reactive intermediate imine deaminase A)
- TIPIN (TIMELESS interacting protein)
- SNX6 (sorting nexin 6)
- SASH3 (SAM and SH3 domain containing 3)
- MRPL19 (mitochondrial ribosomal protein L19)
- OGDH (oxoglutarate dehydrogenase)
- RESF1 (retroelement silencing factor 1)
- ARHGAP10 (Rho GTPase activating protein 10)
- MMACHC (metabolism of cobalamin associated C)
- TLE5 (TLE family member 5, transcriptional modulator)
- DPF2 (double PHD fingers 2)
- URGCP (upregulator of cell proliferation)
- PUDP (pseudouridine 5'-phosphatase)
- ZMYM3 (zinc finger MYM-type containing 3)
- CASP8AP2 (caspase 8 associated protein 2)
- NT5DC3 (5'-nucleotidase domain containing 3)
- SH2B2 (SH2B adaptor protein 2)
- FASTKD5 (FASTK mitochondrial RNA regulator 5)
- TBL1XR1 (TBL1X/Y related 1)
- TRIM8 (tripartite motif containing 8)
- CARHSP1 (calcium regulated heat stable protein 1)
- STK39 (serine/threonine kinase 39)
- FBXO5 (F-box protein 5)
- RRS1 (regulator of ribosome synthesis 1)
- TFB2M (transcription factor B2, mitochondrial)
- RPL39L (ribosomal protein L39 like)
- NEDD8 (NEDD8 ubiquitin like modifier)
- VPS39 (VPS39 subunit of HOPS complex)
- GTPBP3 (GTP binding protein 3, mitochondrial)
- COCH (cochlin)
- PI4KA (phosphatidylinositol 4-kinase alpha)
- KDM5C (lysine demethylase 5C)
- CSTF3 (cleavage stimulation factor subunit 3)
- IGFLR1 (IGF like family receptor 1)
- CYBA (cytochrome b-245 alpha chain)
- NIP7 (nucleolar pre-rRNA processing protein NIP7)
- PIGN (phosphatidylinositol glycan anchor biosynthesis class N)
- NUP133 (nucleoporin 133)
- C12orf43 (chromosome 12 open reading frame 43)
- SEMA4A (semaphorin 4A)
- TXLNA (taxilin alpha)
- SUZ12P1 (SUZ12 pseudogene 1)
- COMMD8 (COMM domain containing 8)
- STAR (steroidogenic acute regulatory protein)
- DMXL1 (Dmx like 1)
- APPL1 (adaptor protein, phosphotyrosine interacting with PH domain and leucine zipper 1)
- SUSD6 (sushi domain containing 6)
- CD248 (CD248 molecule)
- EGLN2 (egl-9 family hypoxia inducible factor 2)
- ANKZF1 (ankyrin repeat and zinc finger peptidyl tRNA hydrolase 1)
- MFF (mitochondrial fission factor)
- GPATCH2 (G-patch domain containing 2)
- UBE2NL (ubiquitin conjugating enzyme E2 N like (gene/pseudogene))
- PADI1 (peptidyl arginine deiminase 1)
- SCML1 (Scm polycomb group protein like 1)
- H2AC25 (H2A clustered histone 25)
- HDAC4 (histone deacetylase 4)
- HRAS (HRas proto-oncogene, GTPase)
- RNF123 (ring finger protein 123)
- WDR82 (WD repeat domain 82)
- TTF2 (transcription termination factor 2)
